Organism: Homo sapiens
Source: Enrichr library HDSigDB Human 2021
Set type: gene signatures collected for Huntington's disease research
Resource: https://www.hdinhd.org/

Genes (810):
CPNE9, TIFAB, SMOC2, TNFRSF13B, HS6ST2, ZFC3H1, LILRB2, VWC2L, IRF8, CRHBP, ADRA1D, PTGER3, DOCK2, RAB3C, DNAJB4, RSF1, LPP, OLFML3, ZMYM6, SMIM17, PCDH15, ZNF483, RAB3IL1, CHRNA2, LAIR2,
LCP2, WAS, ANXA11, CRYM, ISL1, YES1, FGD2, ZNF280D, SV2C, IKZF1, ICAM1, GABRB2, SEMA3C, NAV1, RAB27B, HLA-DQA2, PTPN18, ZFYVE16, THRA, HLA-DRB5, INPP5D, DGKB, LTC4S, PARVG, ZNF878,
DZIP3, FYB1, NOVA1, CLEC10A, SOCS4, MGA, ITGB8, STING1, LAPTM5, VSTM2A, PTPN6, CORO1A, TRPM7, ISLR, RNPC3, TOP2B, PLCXD3, CENPC, CEBPA, LIMD2, SLAMF8, LCORL, CLEC5A, CST3, KLHL4,
P2RY12, ETNPPL, FAM131A, PBX3, TBC1D32, KHDRBS3, WNK3, CASP8, USP34, NCF2, IREB2, NRN1, ABCB7, LHX6, ZNF644, C1QA, MS4A6A, TRPC5, DDX3X, IL1R1, PTGDS, RUBCNL, ZFP36, CERT1, EDIL3,
ELAPOR2, CACNB4, NBL1, ZMAT1, FERMT3, CCDC82, NAIP, ZFP62, TMEM86A, PTPRC, PPP4R3A, LMBRD2, NANP, CHML, RTL9, VCPIP1, BLNK, LGALS9C, RPS6KA6, VAV1, TBXAS1, MAS1, NYNRIN, RAB3D, ZNF208,
PRP4K, TAOK1, FES, MYO1F, PLAC9, NEURL3, CPLANE1, SSTR3, TMF1, ZNF91, COL25A1, IRAG2, TUT4, NALCN, ZNF493, TRH, LYL1, HLA-DOB, MGP, UPRT, ADORA3, NEXMIF, ZNF107, THSD7A, HHIP,
IRF5, CD2AP, RGS17, GLRA2, RHOH, IL16, SPSB3, MAP3K2, TREM2, ARHGAP22, GPRIN2, STAB1, DOCK11, TMEM106B, FCHO2, SPOCK3, SAMD3, FTL, LILRA2, GPR183, PRPF39, TACR1, RAB39B, PPP1R18, CMTM7,
ANXA3, BMPR2, FJX1, AIF1, INSYN2B, TENT5C, NSMF, GAD2, TOP2A, CLCN5, JUN, OPRM1, FCER1G, MAZ, CTSD, FIGN, TMEM47, ZFP92, GPR149, COX6A1, ZRANB2, IL10RA, ARPC1B, LILRB5, PLEKHG5,
OLFML2B, XKR4, RNASE4, CD53, CTSS, FCGR2A, DNM2, UBXN2A, LILRB1, RPL22, CHORDC1, TYROBP, PRSS12, SLC10A4, GBX2, PTMS, FCGR2B, IL6R, LPCAT2, RASAL3, NCF1B, CCL23, MED13, BRK1, HHEX,
ZIC1, CD33, ROBO1, ALDH5A1, FREM3, SCN3A, C1QL3, SIGLEC14, LYZ, DCC, BRD10, RNF217, CLEC4A, SEMA3D, CD180, MYO9A, GALR1, SLC15A3, UBE3A, LILRA4, MMUT, LHFPL3, ABI3, N4BP2, CAPRIN2,
NRXN3, TMED5, CTSZ, NOP58, ZNF600, NCF1, SELENOW, FCGR1BP, QSER1, LRRTM2, MAN2B1, CD74, GNA15, FBXO30, MANEA, CD14, CSMD3, EPM2AIP1, ZNHIT2, ZIC4, SIGLEC6, MIPOL1, SELPLG, FAR1, ITGB5,
SLC35A3, USP9X, VIP, ALCAM, CFAP251, RANBP2, UNC93B1, TGFBR1, KDM6A, MICOS10-NBL1, SYTL5, CPNE6, LCP1, ERICH3, TENM2, IGHM, ACBD5, CCDC50, ZNF880, GRM5, HLA-DRB1, NUPR1, ABAT, INSYN2A, RASA1,
MPEG1, MAFB, CYBA, ZNF99, PDE3A, CEP135, VMA21, ZFHX3, HLA-DRB4, NTRK1, GPR50, RC3H1, PRPF40A, ADAMTS6, NHS, SPATA1, ZNF429, NPTX2, ZMAT5, FCRL2, DSEL, GAL3ST4, DUSP6, PLD4, SIX3,
DSC3, TMEM273, FAM199X, ZNF726, MLLT3, KCNK6, BDP1, TMSB4X, FMNL3, ST8SIA4, PLCH2, TUBA1A, ZNF800, REV3L, SAMD5, MED12L, SUCO, P2RY1, HK3, SCAPER, THEMIS2, HCRTR2, HK2, DDX3Y, LHX8,
TTC9B, LDHA, ZNF804A, FCGR1A, ACER3, DCHS2, SCAI, KLHL28, AVP, NKTR, CHPT1, ZNF462, APOBR, WWP1, ZDHHC21, DAPP1, DOK6, HCLS1, ZNF90, ZFX, FCGR2C, DNAH9, NCF4, RBMS3, F13A1,
DYNLL1, PTPN4, ZSCAN26, DENND1B, CCND2, HPGD, UNC13C, UBA6, PCDH17, C1QC, GRIK2, CCAR1, RTTN, NCOA7, GRM1, CCL15, CACNA2D2, CTSC, ARF5, PGGT1B, MRC1, ARHGAP6, CXXC4, C3AR1, ST18,
AGO3, MID2, MYO1G, LGALS1, PIK3AP1, PPP2R3A, SLC5A7, CLEC4C, CD84, TGFB1, MALT1, DYSF, EEA1, EMC10, TASOR2, SLAMF9, KLHL6, CNTLN, PBRM1, EMID1, ZNF347, ZNF716, PNISR, NLRP3, CHIC1,
ALOX5, BMF, UFL1, SP110, TLE5, DKK3, BANK1, PEG3, CDC50A, HOPX, ELAC1, PPIP5K2, MBNL2, SYK, FNDC3A, STEAP2, PPP4R3B, FGD4, PLEKHO1, CD68, LRCH2, IGFBP2, RAC2, PBK, RLBP1,
CDH7, YPEL1, NECAB1, GAD1, SEMA6A, HMGCLL1, TLR7, MGAT4C, MAF, TTBK2, AARS2, LILRA1, TENM1, CACNB3, GTPBP6, FSD1L, ABHD17A, RPL29, ADARB2, MYO5B, PCDHB5, ZFHX4, MYSM1, TRIQK, GABRB1,
FNDC3B, PGAP1, SLA, TCF12, ZNF708, SLC7A11, TMX3, TIAL1, PALM3, AP1S2, SMARCA1, DZANK1, HLA-DRB3, TGFB1I1, PDE1C, ATP6V0C, ITGA8, NHP2, WASHC4, CFL1, CDC42SE1, LSP1, BAZ2B, ETV4, MLXIPL,
ENAH, MBNL1, TMEM255A, TLR2, AGAP3, TCAP, SYT10, SUSD3, PNPT1, PRRG1, STUM, PDS5B, VSIR, ACVR2A, P2RY13, SENP7, SOS1, ABCA9, STAG2, RUNDC3A, MS4A6E, OLFM3, PREX2, RHOBTB3, ZC3H6,
ANKRD34B, ECSCR, SLC2A5, GRIA4, U2SURP, INPP5F, LARP4, TIA1, ZBTB11, ZNF654, BIN2, APBB1IP, CMKLR1, DMXL1, ZNF490, UNC5A, ZNF322, MEDAG, RSBN1, CCDC88B, KIF26B, AK5, GPD1, CYTH4, JPT1,
CHM, SOCS6, OSBPL8, LY86, HLA-DQA1, PCGF5, PWWP3B, ALK, MFNG, TLR9, ZYX, RASAL1, ZNF718, ZNF732, GNGT2, ARHGAP9, SMARCA5, SPEF1, SLC37A2, CX3CR1, EPN1, WDFY4, SLC4A4, LGALS9B, HDHD2,
PSD, CSF1R, PEG10, SCD, ARHGAP45, VWA3A, ARHGAP30, SNCA, CNOT6L, TUBA1B, SLC25A13, ABCC3, ARHGAP12, PIK3C2A, LAG3, OLFM1, NCKAP1L, CTSH, ALOX5AP, LYN, UNC5D, HLA-DQB1, BRINP3, ZNF665, OXT,
BCLAF1, TGFBR2, BOK, BRI3, ELF4, PTGS1, SLC32A1, TRPC7, CDH8, UBALD2, IQGAP2, NFAM1, SH3BGRL3, CD52, CRYBB1, FUBP1, GOLM1, LAIR1, F11R, CSF2RB, HOOK3, PLPPR2, ANXA1, KCTD8, KCNT2,
CCR1, UBN2, ZNF595, ECEL1, SLC25A36, EMX2, ZNF117, NOL8, ODF2L, LGALS9, TACR3, LIMS2, DOCK8, FKBP1B, ZNF638, LILRA3, TGM2, MSN, CHAT, RN7SK, CEP350, DNM3, PLCB2, CPNE4, NGFR,
GSDMD, ST8SIA6, UVSSA, BHLHE22, CREBRF, PTER, CAPN3, GRB10, CSF3R, CSTF2, DSTYK, TPST2, NAALADL2, ARL11, ATAD2B, MYD88, CNTNAP5, ADRB2, MDGA2, TMED9, IL7R, NKAIN3, LRIF1, HEXB, ERBB4,
SLCO2B1, RCAN3, TMTC3, CATSPERE, FSTL5, SASH3, CMTM6, PLCG2, GRN, HLA-DQB2, PPP1R1A, EPHA5, SPOPL, MBLAC2, CEP126, BCHE, ARID4A, CNTNAP2, CWF19L2, RRAS2, BTK, DOCK10, SLC11A1, CD86, NTRK3,
SLC25A45, FXYD7, CCL21, UTY, TMEM196, ARC, CD37, GHR, NEURL1, ANKRD26, DGKZ, UNC80, RBP4, PCDH11Y, PRKCG, SAMSN1, RBM26, RNF17, GBX1, GLRA1, NCF1C, CYP2S1, GABRG3, LRRC25, BCL2A1,
NPTXR, GABRG1, ERCC6L2, USP9Y, ISOC1, CARF, GPR34, DRD3, CEP162, LIN7B, HAVCR2, DPY19L4, AKNA, ARFGEF3, NEBL, YTHDC1, DCP2, TIPE2, KCNA3, DDX60, IL21R, PTGFR, SLC18A3, ACOT4, ERBIN,
PIEZO2, PTAFR, TXNIP, MYOF, SLC25A22, USP53, CD46, ZNF729, PCDH11X, NRXN1, BST2, FBXL21P, GALNT1, RNF152, STXBP6, ZNF160, KIF5B, ARHGDIG, MTM1, SIGLEC5, TMEM256, LAT2, ITGB2, KLHL32, INPP4B,
GUF1, HLTF, CFAP46, USP29, TASOR, DOK1, MCF2, KIRREL1, GALNT13, NDST4, P2RY6, WNT4, PLA2G15, SPI1, RAB30, ZDHHC20, HSPA13, SWT1, LANCL3, ZNF728, CD300C, ADGRE1, LILRA6, HCK, TMEM119,
DYNLT2, C1QB, STX17, TRAF3IP3, GRAPL, SOX1-OT, PAK3, CUL4B, GTF3A, GRAP

Gene list: Genes Changed In R6/1 Treated With PLX3397 Vs Vehicle Treated WT Mice GSE136158
Study: GSE136158
